LJP007 HT29 24H-INK-128-10
Homo sapiens, Enrichr library LINCS L1000 Chem Pert

Set type: genes differentially expressed after treatment with a drug or compound
Resource: https://clue.io/

Up-regulated or higher (106):
ABCG1, ACKR3, ADGRF5, AGR2, AMIGO2, ANKRD10, ASAH1, ATP9A, BGN, BHLHE41, BTG1, CCN2, CD200, CD55, CDKN1C, CEACAM6, CITED2, COL11A1, CTSA, CTSG, CYP4B1, DDX17, DLK1, DNAJB2, DOCK9,
DST, DUSP6, DYNLRB1, EFNA1, ERAP1, ERBB2, ERBB3, ERG, FCGBP, FOS, FOXO4, GATA2, GOLGA8A, GOLGA8H, GRN, GSN, GULP1, H2AC25, HBP1, HES1, HLA-E, HLA-F, HOOK2, HOXA5, ICA1,
IDS, IFI6, IGBP1, ISG15, KDM3A, KDM5B, KLHL24, LCN2, LIMCH1, LYZ, MACF1, MAP7, MEF2C, MINDY1, MYO6, NMRK1, NPIPA1, NR4A2, NT5C2, NUPR1, ORAI3, PECAM1, PLCB4, PLPP2, PNRC1,
PROM1, PSMB8, RAP1GAP, RETREG1, RGS5, RNASE3, SERPINB1, SLC24A3, SLPI, SOX9, SPATA20, SQSTM1, SSR4, SULT1A1, SULT1C2, TMC5, TNFSF10, TOX3, TPP1, TSPO, TUBA1A, VIM, VNN1, WDTC1, WFDC2,
WIPI1, YPEL5, ZMYND8, ZNF91, ZSCAN18, ZSCAN31

Down-regulated or lower (95):
- ALDH1A3 (aldehyde dehydrogenase 1 family member A3)
- FEN1 (flap structure-specific endonuclease 1)
- ZWINT (ZW10 interacting kinetochore protein)
- KIF20A (kinesin family member 20A)
- MRTO4 (MRT4 homolog, ribosome maturation factor)
- YKT6 (YKT6 vesicular SNARE protein)
- TMEM158 (transmembrane protein 158)
- SNRPB (small nuclear ribonucleoprotein polypeptides B and B1)
- CSRP2 (cysteine and glycine rich protein 2)
- PBK (PDZ binding kinase)
- HMGB2 (high mobility group box 2)
- EIF1AX (eukaryotic translation initiation factor 1A X-linked)
- CDK1 (cyclin dependent kinase 1)
- UBE3C (ubiquitin protein ligase E3C)
- SLBP (stem-loop histone mRNA binding protein)
- NUDT1 (nudix hydrolase 1)
- VRK1 (VRK serine/threonine kinase 1)
- ADISSP (adipose secreted signaling protein)
- ARPP19 (cAMP regulated phosphoprotein 19)
- ARL4C (ARF like GTPase 4C)
- CDC25A (cell division cycle 25A)
- FKBP5 (FKBP prolyl isomerase 5)
- CKS1B (CDC28 protein kinase regulatory subunit 1B)
- PARP2 (poly(ADP-ribose) polymerase 2)
- NEK2 (NIMA related kinase 2)
- EZH2 (enhancer of zeste 2 polycomb repressive complex 2 subunit)
- NPY1R (neuropeptide Y receptor Y1)
- EFEMP1 (EGF-like fibulin extracellular matrix protein 1)
- BIRC5 (baculoviral IAP repeat containing 5)
- S100A10 (S100 calcium binding protein A10)
- SLC7A5 (solute carrier family 7 member 5)
- SORD (sorbitol dehydrogenase)
- MELK (maternal embryonic leucine zipper kinase)
- CHEK2 (checkpoint kinase 2)
- RFC2 (replication factor C subunit 2)
- GGH (gamma-glutamyl hydrolase)
- CDC42EP3 (CDC42 effector protein 3)
- HPRT1 (hypoxanthine phosphoribosyltransferase 1)
- BOP1 (BOP1 ribosomal biogenesis factor)
- CAV1 (caveolin 1)
- TRIP13 (thyroid hormone receptor interactor 13)
- CCNA2 (cyclin A2)
- PHGDH (phosphoglycerate dehydrogenase)
- GLIPR1 (GLI pathogenesis related 1)
- FANCI (FA complementation group I)
- HIGD1A (HIG1 hypoxia inducible domain family member 1A)
- RFC4 (replication factor C subunit 4)
- CKS2 (CDC28 protein kinase regulatory subunit 2)
- NR2F2 (nuclear receptor subfamily 2 group F member 2)
- NCAPH (non-SMC condensin I complex subunit H)
- MCM5 (minichromosome maintenance complex component 5)
- RRM1 (ribonucleotide reductase catalytic subunit M1)
- KCTD12 (potassium channel tetramerization domain containing 12)
- FABP5 (fatty acid binding protein 5)
- NCAPG2 (non-SMC condensin II complex subunit G2)
- USP13 (ubiquitin specific peptidase 13)
- BUB1 (BUB1 mitotic checkpoint serine/threonine kinase)
- CDKN3 (cyclin dependent kinase inhibitor 3)
- PLK1 (polo like kinase 1)
- SUV39H1 (SUV39H1 histone lysine methyltransferase)
- LIG1 (DNA ligase 1)
- SRM (spermidine synthase)
- TUBG1 (tubulin gamma 1)
- GINS2 (GINS complex subunit 2)
- CDC6 (cell division cycle 6)
- MAD2L1 (mitotic arrest deficient 2 like 1)
- CDC20 (cell division cycle 20)
- MCM4 (minichromosome maintenance complex component 4)
- GRWD1 (glutamate rich WD repeat containing 1)
- CENPU (centromere protein U)
- TACC3 (transforming acidic coiled-coil containing protein 3)
- GINS1 (GINS complex subunit 1)
- KNG1 (kininogen 1)
- DDX10 (DEAD-box helicase 10)
- DNAJC9 (DnaJ heat shock protein family (Hsp40) member C9)
- POLD2 (DNA polymerase delta 2, accessory subunit)
- PAICS (phosphoribosylaminoimidazole carboxylase and phosphoribosylaminoimidazolesuccinocarboxamide synthase)
- MCM3 (minichromosome maintenance complex component 3)
- DLGAP5 (DLG associated protein 5)
- MCM6 (minichromosome maintenance complex component 6)
- EBP (EBP cholestenol delta-isomerase)
- ATAD2 (ATPase family AAA domain containing 2)
- ACOT7 (acyl-CoA thioesterase 7)
- POLE2 (DNA polymerase epsilon 2, accessory subunit)
- MCM10 (minichromosome maintenance 10 replication initiation factor)
- SFRP1 (secreted frizzled related protein 1)
- ODC1 (ornithine decarboxylase 1)
- NME1 (NME/NM23 nucleoside diphosphate kinase 1)
- MAL (mal, T cell differentiation protein (MAL blood group))
- UBE2S (ubiquitin conjugating enzyme E2 S)
- DTL (denticleless E3 ubiquitin protein ligase adapter)
- TK1 (thymidine kinase 1)
- RFC3 (replication factor C subunit 3)
- PRC1 (protein regulator of cytokinesis 1)
- MYBL2 (MYB proto-oncogene like 2)
